Gene set: LJP005 BT20 24H-WH-4-025-0.37
Species: Homo sapiens
Database: Enrichr library LINCS L1000 Chem Pert
Set type: genes differentially expressed after treatment with a drug or compound
Resource: https://clue.io/

Up-regulated or higher (28):
- ABCC5 (ATP binding cassette subfamily C member 5)
- ADGRL1 (adhesion G protein-coupled receptor L1)
- ATP1A1 (ATPase Na+/K+ transporting subunit alpha 1)
- BCL6 (BCL6 transcription repressor)
- COL1A1 (collagen type I alpha 1 chain)
- FMOD (fibromodulin)
- GATA3 (GATA binding protein 3)
- IFI44 (interferon induced protein 44)
- IGFBP2 (insulin like growth factor binding protein 2)
- KCNE4 (potassium voltage-gated channel subfamily E regulatory subunit 4)
- MEF2C (myocyte enhancer factor 2C)
- MME (membrane metalloendopeptidase)
- MX2 (MX dynamin like GTPase 2)
- NAT1 (N-acetyltransferase 1)
- PDE4B (phosphodiesterase 4B)
- PEX11A (peroxisomal biogenesis factor 11 alpha)
- RBM47 (RNA binding motif protein 47)
- RSRP1 (arginine and serine rich protein 1)
- RUBCNL (rubicon like autophagy enhancer)
- SC5D (sterol-C5-desaturase)
- SELENBP1 (selenium binding protein 1)
- SH3BGRL (SH3 domain binding glutamate rich protein like)
- SNAI2 (snail family transcriptional repressor 2)
- TBC1D9 (TBC1 domain family member 9)
- TCF4 (transcription factor 4)
- TSC22D3 (TSC22 domain family member 3)
- TSPAN8 (tetraspanin 8)
- TWIST1 (twist family bHLH transcription factor 1)

Down-regulated or lower (68):
- DKK3 (dickkopf Wnt signaling pathway inhibitor 3)
- KRT5 (keratin 5)
- MICAL2 (microtubule associated monooxygenase, calponin and LIM domain containing 2)
- KRT6B (keratin 6B)
- FAS (Fas cell surface death receptor)
- KRT17 (keratin 17)
- IGHD (immunoglobulin heavy constant delta)
- SERPINB5 (serpin family B member 5)
- AXL (AXL receptor tyrosine kinase)
- SFN (stratifin)
- KRT6A (keratin 6A)
- HSPA8 (heat shock protein family A (Hsp70) member 8)
- KRT18 (keratin 18)
- MYL9 (myosin light chain 9)
- TGFA (transforming growth factor alpha)
- ANXA3 (annexin A3)
- DKK1 (dickkopf Wnt signaling pathway inhibitor 1)
- CSRP2 (cysteine and glycine rich protein 2)
- C1QA (complement C1q A chain)
- NXN (nucleoredoxin)
- CAV2 (caveolin 2)
- RHCG (Rh family C glycoprotein)
- CTNNAL1 (catenin alpha like 1)
- GLIPR1 (GLI pathogenesis related 1)
- SERPINE1 (serpin family E member 1)
- GPRC5A (G protein-coupled receptor class C group 5 member A)
- IGLV2-23 (immunoglobulin lambda variable 2-23)
- KRT19 (keratin 19)
- TES (testin LIM domain protein)
- IGKV1-5 (immunoglobulin kappa variable 1-5)
- ZIC1 (Zic family zinc finger 1)
- CCN1 (cellular communication network factor 1)
- C1QB (complement C1q B chain)
- CAST (calpastatin)
- MT2A (metallothionein 2A)
- TGFB1I1 (transforming growth factor beta 1 induced transcript 1)
- KRT14 (keratin 14)
- TAGLN (transgelin)
- CD44 (CD44 molecule (IN blood group))
- PLCB4 (phospholipase C beta 4)
- TPM1 (tropomyosin 1)
- CALD1 (caldesmon 1)
- FHL2 (four and a half LIM domains 2)
- MYBL1 (MYB proto-oncogene like 1)
- FGFR2 (fibroblast growth factor receptor 2)
- SGCB (sarcoglycan beta)
- IGFBP7 (insulin like growth factor binding protein 7)
- S100A10 (S100 calcium binding protein A10)
- SERPINE2 (serpin family E member 2)
- CD24 (CD24 molecule)
- PHLDA1 (pleckstrin homology like domain family A member 1)
- SPRR3 (small proline rich protein 3)
- CRISP3 (cysteine rich secretory protein 3)
- MT1H (metallothionein 1H)
- CLU (clusterin)
- S100A2 (S100 calcium binding protein A2)
- TM4SF1 (transmembrane 4 L six family member 1)
- NUPR1 (nuclear protein 1, transcriptional regulator)
- MT1E (metallothionein 1E)
- CAV1 (caveolin 1)
- MXRA7 (matrix remodeling associated 7)
- FSTL1 (follistatin like 1)
- ACTA2 (actin alpha 2, smooth muscle)
- SPRR1A (small proline rich protein 1A)
- KRT13 (keratin 13)
- CTSZ (cathepsin Z)
- TFAP2A (transcription factor AP-2 alpha)
- NRIP3 (nuclear receptor interacting protein 3)
